# proglumide-4337

Organism: Homo sapiens
Source: Harmonizome dataset CMAP Signatures of Differentially Expressed Genes for Small Molecules
Set type: small molecule perturbation
Association: gene-small molecule associations by differential expression of gene following small molecule perturbation
Measurement: gene expression by microarray

Increased expression (100):
TNFRSF8 CEACAM4 FGFR1 ACKR5 RAB40AL CYTH4 GPR17 FGFR2 MRAS MAP4 DNAJB12 PACC1 TBC1D8 EXD3 RABGAP1L MECOM N4BP1 ATF7 PSG11 FUT2 POU2F2 PHOX2B IFFO1 APAF1 UBR4
MASP2 CAMSAP1 SPTBN1 RAB36 TBCD NUMA1 HAP1 LOC647070 SCUBE3 OVGP1 XRCC6 NCOR2 RAB6B SERPINA1 RHOH ATP6V0A2 CTDSPL MTHFR DICER1 ZNF639 ZIM2 SMARCA1 RUNX1 ST3GAL4 PER2
NFKBIB ARID4B ING2 RGSL1 KRT37 CORO7 EMILIN2 SLC9A7 ANP32A-IT1 CCDC121 DPY19L1P1 ITPR2 EML2 LAT2 NSD3 GTF2A1 OLFML2B SARM1 INSL4 ARHGAP44 BCL2 CHRNB1 SLC15A2 GCNT3 KALRN
ZNF287 MUC5AC H1-4 CYP2A6 HLA-DRB1 TRIM3 DNMT3A DHRS12 DKFZP434C153 RPL35A PHLPP2 GOLGA8A RGS4 DLX2 ALK MIER2 TRA LMO3 HTR1F MED18 OLFM1 PLEKHG3 UBQLN4 MEG3 FRMD8

Decreased expression (100):
ADGRB2, APBB3, ARHGEF26, ARHGEF38, ARSB, B3GNT2, BAHCC1, BIK, BIRC3, BRIP1, BTF3P12, C1orf54, CASZ1, CD101, CDH3, CHPF, CISH, CLBA1, CNGB3, CPNE7, CXCL3, EFHD2, ELMO3, EML4, EN1,
EPHA7, EXOC5, FAM110B, FZD10, GIT1, GMIP, GNA13, GPNMB, GPR39, GREB1L, H1-0, H4C4, H4C5, HDAC7, HOXB2, HOXC11, HROB, HSD17B1, HSPA2, IPO8, ITK, KCNN1, KDM7A, KLRG1, LINS1,
LMAN1, LRRC61, MATN3, MAZ, MCTP1, MICOS10P1, NPIPB3, NRGN, OSGIN1, OSMR, PAIP2B, PECR, PHEX, PLEKHB1, PLSCR2, PRSS53, PTPRH, R3HCC1L, RFPL1S, RIGI, RNF19B, RNF39, SARS2, SENP7, SGPP1,
SIRAL2, SIRT6, SLC25A40, SLC29A3, SLC5A2, SNAPC2, SSBP3, ST3GAL5, ST6GALNAC2, STRN4, SYNC, TAF4B, TBKBP1, TIGD6, TINAGL1, TTN, TWSG1, WT1-AS, YOD1, ZNF141, ZNF354A, ZNF37BP, ZNF41, ZNF480, ZNF492
